# Oxantel

Organism: Homo sapiens
Source: Enrichr library LINCS L1000 Chem Pert Consensus Sigs
Set type: genes differentially expressed after treatment with a drug or compound
Resource: https://maayanlab.cloud/sigcom-lincs/#/Download

Up-regulated or higher (243):
ACSL5, ACTA2, ADAM9, ADO, AFG2B, AKAP12, AKR1B1, AQP3, ARG2, ARHGEF3, ARMC1, ARMCX1, ARMCX3, ASRGL1, ATP2C1, BCAM, BHLHE41, BMP7, BST2, BTBD3, CANT1, CASP2, CCN1, CCN2, CCP110,
CCT2, CCT8, CEACAM1, CELA3A, CEMIP, CFI, CHD7, CHGB, CHST11, CITED1, CLDN7, CLIC5, CLNS1A, CPB1, CPM, CRK, CSRP1, CTR9, CTSW, CXADR, CYP4B1, DACH1, DDHD2, DEPP1, DHFR,
DHX9, DLC1, DLD, DNAJA1, DPYSL3, DYRK3, EIF1AX, EIF3D, ENTPD3, EYA2, F3, FABP5, FADD, FAM107A, FAM3C, FASTKD5, FEN1, FHOD3, FILIP1L, FKBP1A, FOLR1, FOSB, FRMD4B, GADD45B, GALNT6,
GMNN, GNAS, GNPTAB, GPR161, GREM1, GRWD1, GSDME, GSPT2, GYS1, HEY1, HLA-A, HLA-B, HMGN1, HSPA5, HSPA8, ID1, IFI16, IGF1, IKBKE, IL2RG, IPO13, KCNN4, KCTD12, KCTD14, KLF5,
KLK2, KRT13, KRT17, KRT18, KRT19, LAMA2, LBH, LCP2, LGALS1, LGALS3BP, LGR5, LIMA1, LIMCH1, LMNB2, LSM1, LY6E, MAGEA3, MAGEA6, MAOB, MAP3K5, ME3, MECOM, MED24, MEIS1, MEIS2,
MET, MLLT3, MME, MOXD1, MSH6, MSMB, MTERF3, MUC16, MXRA5, MYH11, NCALD, NDNF, NEDD9, NELL2, NFATC3, NKX3-1, NR2F1, NR4A2, NRN1, OLFML2A, PABPC3, PABPC4, PALLD, PAM, PARP2,
PARP4, PDGFC, PDP1, PEG10, PIH1D1, PIK3CA, PLAT, PLK2, PLTP, PODXL, PPP2R1B, PPP2R5E, PRKD3, PRKDC, PRRX1, PSMD2, PTCH1, PTDSS1, PTN, PTPRO, RAB11FIP1, RAB14, RARRES1, RBM14, RBM34,
RBP1, RCBTB2, RFC2, RFTN1, RGCC, RHOBTB3, RIPK4, RNF144A, RNF167, RNH1, RPIA, RPS6KA1, RRM1, SCGB2A1, SCNN1B, SEMA3C, SFRP4, SLC26A2, SLC5A6, SLPI, SMC1A, SNX7, SOBP, SOX17, SPRR3,
ST14, STC1, STEAP3, STXBP6, SUV39H1, SV2A, SYBU, TACSTD2, TAGLN, TEK, TFPI2, TFRC, TGM2, TJP1, TKTL1, TMC5, TMEM204, TMPRSS4, TNFRSF21, TNFSF10, TRIM68, TRIP13, TSPAN1, TSPAN12, TUBB4B,
TUBB6, TWF1, TXN, UBE2J1, UBE3B, UBE3C, VTCN1, WFDC2, WWC2, XPNPEP1, ZBTB38, ZC2HC1A, ZDHHC6, ZNF22, ZNF264, ZNF45, ZNF586, ZW10

Down-regulated or lower (248):
ABAT, ABCB6, ABCC4, ACOX2, ACTA1, AGT, AGTR1, AHSG, AKR1B10, AKR1C1, AKR1C2, AKR1C3, AKR1C4, ALDH2, AMBP, ANG, ANXA4, APOA1, APOA2, APOB, APOBEC3A, APOC3, ARG1, ARHGEF4, ARL5A,
ARPP19, ASS1, ATP5PD, ATP6V0D1, ATP6V1D, AZU1, BCL11B, BCL2A1, BEX1, BID, BLNK, BTG1, C2CD5, C5AR1, CA2, CALML5, CARHSP1, CBS, CCL19, CCNB2, CCR7, CD14, CD69, CDCA4, CHPF,
CHST15, CKB, CKS1B, CKS2, CLEC3B, CLEC4A, CLEC7A, CLIC3, CLU, COBLL1, COL11A1, COL2A1, COL4A5, COL5A2, COL9A3, CORO1A, CPS1, CRABP1, CREM, CRIP1, CRISPLD2, CSF2RB, CST3, CTSG, CXCL10,
CXCL12, CXCL13, CXCL14, CXCL9, CYBB, CYP4F3, DDIT3, DDIT4, DEFB1, DHCR24, DLK1, DNAJA3, DSG1, EFHD1, EIF5, ELANE, EMP2, ENPP1, EREG, ETNK1, F5, FADS2, FCN1, FGA, FGB,
FGF13, FGFR3, FGG, FLNB, FMO5, FTH1, FZD5, GC, GHITM, GLRX5, GNG12, GPR183, GRB14, GSTA4, GSTM3, GULP1, HAL, HAMP, HAT1, HERPUD1, HMOX1, HP, HSPA6, HTRA1, IFIT1,
IGF2BP3, IGFBP1, IKZF1, IL7R, IMPA2, INHBE, IRS2, ISG20, ITGAV, ITIH2, ITIH3, ITM2A, JUP, KIAA0513, KIF14, KLF2, KLF4, KLHDC2, KLK5, KRT1, KYNU, L1TD1, LDOC1, LILRA2, LILRA4,
LIN28A, LRP10, LYZ, MAFB, MAP1LC3B, MAP3K8, MNDA, MS4A1, MS4A3, NADK, NAMPT, NDUFB4, NID2, NNMT, NPY1R, NQO1, NUPR1, ORM1, PCSK6, PDE10A, PDZK1IP1, PEG3, PFN2, PIK3IP1, PLBD1,
PLVAP, POLR2I, POU2AF1, PRTN3, PSAT1, PTGER3, QPCT, QPRT, RAB40B, RCAN1, REEP5, RIPOR2, RPA3, RUFY2, S100A12, S100A14, S100A8, S100A9, S100P, SAMSN1, SCRG1, SELENOP, SERPINA1, SERPINA3, SERPINC1,
SERPIND1, SH3BGRL, SLC24A3, SLC27A2, SLC38A1, SLC7A11, SLURP1, SNRNP25, SRC, STAT6, STC2, STK26, STUB1, SULT1A1, TANK, TCL1A, TF, TFPI, TGFBI, TIAM1, TLE4, TM4SF4, TMT1A, TNFAIP6, TNFAIP8,
TNNT1, TOM1L1, TOX3, TSC22D3, TSPAN13, TSPAN7, TST, TUBA4A, TUFT1, TXNDC9, TYMP, TYROBP, UGDH, UGT2B15, UGT2B28, USP3, VCAM1, VDAC1, VTN, VWF, YIF1A, ZNF423, ZSCAN31
